Gene set: AB-07-KC02_10uM
Species: Homo sapiens
Database: Harmonizome dataset NIBR DRUG-seq U2OS MoA Box Gene Expression Profiles
Description: Dose=10uM, PT2399, HIF2A/EPAS1 inhibitor targeting EPAS1 (Novartis, 91663289)
Link: https://pubchem.ncbi.nlm.nih.gov/compound/91663289
Set type: drug perturbation
Association: gene-drug perturbation associations by differential expression of gene following drug perturbation
Measurement: gene expression by RNA-seq

Increased expression (8):
- MT1E (metallothionein 1E)
- MT2A (metallothionein 2A)
- FTL (ferritin light chain)
- MT1F (metallothionein 1F)
- C19orf33 (chromosome 19 open reading frame 33)
- COL28A1 (collagen type XXVIII alpha 1 chain)
- MT1X (metallothionein 1X)
- RPS18 (ribosomal protein S18)
